Organism: Mus musculus
Source: Enrichr library HDSigDB Mouse 2021
Set type: gene signatures collected for Huntington's disease research
Resource: https://www.hdinhd.org/

Genes (118):
Inpp4a, Prss3l, Ptpn4, Fbxo21, Uspl1, Napa, Setd3, Dstyk, Try5, Adcy1, Gabra1, Gstm4, Rabggtb, Clip3, Tmx4, Cct2, Sh3gl2, Marf1, Usp46, Nisch, Nr3c1, Rab4a, Arl4c, Atpaf2, Gstm5,
Cdk18, Cntnap2, Angpt2, Ppp2r5e, Ep400, Usp9y, Baiap2, Tbc1d30, Idh3b, St8sia1, Hic2, Vdac2, Colgalt2, Ptgds, Grb10, Parn, Gas2l1, Tarbp1, Psmd7, Mon2, Srsf5, Taf7, Cep68, Lars2, Tceal1,
Atp2b2, Eif1ax, Haus7, Dnajc11, Eif4g3, Pms2, Ubxn2b, Uqcrh, Cdc42, Itpr1, Psma2, Nefl, Cntn1, Trim23, Syngr1, Otud3, Tnpo3, Amd1, Brd8, Mfn1, Stam, Rasgrf1, Orc5, Ccnc, Mthfd1,
Nsl1, Set, Hnrnpa0, Dyrk1a, Jag1, Fbxo9, Ranbp1, Mrs2, Pmf1, Ube2d3, Terf2, Nr2f6, Sfpq, Septin6, Nr1d2, Aak1, Atf2, Ehmt2, Gemin2, Oser1, Ralgps1, Mapk14, Snx2, Xpo6, Gstm7,
Dctn2, Ttc9, Nmnat2, Bglap2, Gtf2h1, Psmc2, Mybpc1, Usp9x, Ptk2b, Kras, Nap1l3, Gstm2, Ehbp1, Ndrg4, Stmn2, Gnb5, Ddx52, Ttll1

Gene set: Cortex And Cerebellum Coexpressed Gene Module PMID17101986
Study: PMID:17101986
